dicycloverine-4405
Homo sapiens, Harmonizome dataset CMAP Signatures of Differentially Expressed Genes for Small Molecules

Set type: small molecule perturbation
Association: gene-small molecule associations by differential expression of gene following small molecule perturbation
Measurement: gene expression by microarray

Increased expression (100):
ABO, ACOX2, AFDN, ASIC2, ATF3, BCO1, BHLHE40, BTBD8, C3orf18, CCDC68, CCRL2, CD48, CDKAL1, CEP135, CEP295, CLDN1, COL3A1, CORO2B, COX6A2, CR1, CYLD, DDIT3, DDIT4, DDX60, DYNC1LI2,
EFEMP2, EGR1, ETS2, FOS, FOSB, FRZB, GCKR, GEM, GFI1, GTPBP1, H3C2, HIPK3, HOXB5, HRH1, ICAM1, IFIT2, INHBE, ITPR1, JAM3, JUN, KDM7A, KLF2, KRT37, LEFTY2, LILRB2,
MAFF, MAGEA5P, MAU2, MBNL2, MDM4, MED25, MET, MUC8, MYCNOS, N4BP2L1, NAALAD2, NR4A2, NUP54, NUPR1, OASL, OR7A17, PDLIM3, PI4K2A, PLAT, PMAIP1, PPM1E, PPP1R15A, PPP4R3A, PTCH1, RAB6A,
RCAN1, RCN1, REL, RELB, RND1, RUNX1, SAYSD1, SCNN1A, SH3BP2, SKAP1, SKIL, SLC6A6, SLC7A11, SPPL2B, SRPK2, SYNPO, SYP, TENT5C, TLR2, TNFAIP3, UMPS, YTHDC2, ZBTB6, ZFP64, ZNF484

Decreased expression (99):
PGP, AARSD1, GJA9, RGS19, ARPIN, GPC3, POU4F2, CPPED1, BTF3P11, PDE6C, CLBA1, IFIT1, EEF2KMT, CBX2, DLK2, EMID1, SEC14L5, KLRG1, ZNF205, MX2, TFF2, ABL2, CHKB, LIME1, FLJ21369,
TAF15, NKX3-2, B3GNT4, PPP2R3B, ELP6, GALNT12, CHRM3, CEACAM4, CAMTA2, RNF43, DGAT1, PAIP2B, CTNNBIP1, IL2, PMCHL1, TRPC5, TBX19, ACBD4, CTRL, SPATA2L, IL1RAPL2, ZC3H3, MMP15, DUSP13B, FBXL6,
CBL, HOXB2, KCNN1, A1CF, NEUROD1, APLP1, HOXC5, SLC44A1, MEGF6, ZNF446, DGKQ, VAX2, MAP3K6, ZBTB22, DNAJC28, TRIM21, IFI6, C10orf95, PARD6A, BICDL1, ACTL8, AUTS2, SLC9A5, PTCD1, KIT,
PEX26, DDX51, LRRC20, GNG4, RNF122, HERC6, ADAP2, RAB3A, CD3D, HTR1E, MAST3, ZNF219, KLHL26, DRD1, ERN2, GABRB2, RORC, TRAIP, PLEKHB1, ERMAP, PPP1R3C, EGFL7, KIF13B, TARP
